Gene list: BRD-K42098891_-666_HT29_6.0_h_10.0_um
Species: Homo sapiens
Database: Harmonizome dataset LINCS L1000 CMAP Signatures of Differentially Expressed Genes for Small Molecules
Set type: small molecule perturbation
Association: gene-small molecule associations by differential expression of gene following small molecule perturbation
Measurement: gene expression by L1000 assay

Increased expression (59):
EBP MBNL1 TST MTUS1 HERPUD1 TM4SF1 EMP3 PCDH9 HMGCR CKS2 CRIP1 KIAA0753 DNAJC12 AGR2 KLF4 MAGED1 HMGCS1 RFX5 HPRT1 MYB ALDH1A1 ERBB2 CDKN1B SPINT2 DEPTOR
MSMO1 CA12 1060P11.3 IGHM HEPH HSPA6 JCHAIN KRT19 TSPAN8 SQLE SLC27A2 CEACAM5 CYP51A1 INSIG1 IGLJ3 ATP2B1 MYO6 ABCF3 TGFBR2 APOBEC3B TSPAN13 POU2AF1 IGHD AKR1B10 MRPS30
IDI1 HSPA1A DHCR7 SLC1A4 LY75 MAP7 PLS1 CD24 XK

Decreased expression (52):
- A2M (alpha-2-macroglobulin)
- DPP4 (dipeptidyl peptidase 4)
- SOX11 (SRY-box transcription factor 11)
- NXN (nucleoredoxin)
- S100A8 (S100 calcium binding protein A8)
- WASF1 (WASP family member 1)
- RGCC (regulator of cell cycle)
- TFAP2A (transcription factor AP-2 alpha)
- ADM (adrenomedullin)
- CA2 (carbonic anhydrase 2)
- PLCB1 (phospholipase C beta 1)
- WNT5A (Wnt family member 5A)
- TCEA2 (transcription elongation factor A2)
- SERPINB2 (serpin family B member 2)
- EFEMP1 (EGF-like fibulin extracellular matrix protein 1)
- IGFBP5 (insulin like growth factor binding protein 5)
- S100A9 (S100 calcium binding protein A9)
- GJA1 (gap junction protein alpha 1)
- NIBAN1 (niban apoptosis regulator 1)
- SERPINF1 (serpin family F member 1)
- CRISP3 (cysteine rich secretory protein 3)
- CYP4B1 (cytochrome P450 family 4 subfamily B member 1)
- PRG2 (proteoglycan 2, pro eosinophil major basic protein)
- XIST (X inactive specific transcript)
- EPAS1 (endothelial PAS domain protein 1)
- DEFA4 (defensin alpha 4)
- PPL (periplakin)
- FPGS (folylpolyglutamate synthase)
- PXDN (peroxidasin)
- CAMP (cathelicidin antimicrobial peptide)
- PLAAT4 (phospholipase A and acyltransferase 4)
- SPRY1 (sprouty RTK signaling antagonist 1)
- BTG3 (BTG anti-proliferation factor 3)
- TFPI2 (tissue factor pathway inhibitor 2)
- NID1 (nidogen 1)
- FILIP1L (filamin A interacting protein 1 like)
- RBP1 (retinol binding protein 1)
- LOX (lysyl oxidase)
- ACTG2 (actin gamma 2, smooth muscle)
- LCN2 (lipocalin 2)
- COL1A2 (collagen type I alpha 2 chain)
- FABP4 (fatty acid binding protein 4)
- S100A12 (S100 calcium binding protein A12)
- CHI3L1 (chitinase 3 like 1)
- LRRC17 (leucine rich repeat containing 17)
- ABCA1 (ATP binding cassette subfamily A member 1)
- BCHE (butyrylcholinesterase)
- WLS (Wnt ligand secretion mediator)
- NID2 (nidogen 2)
- PPP2R5E (protein phosphatase 2 regulatory subunit B'epsilon)
- HCAR3 (hydroxycarboxylic acid receptor 3)
- STC1 (stanniocalcin 1)
